TEAD1
Homo sapiens, Harmonizome dataset CM4AI KOLF21J CRISPRi Gene Perturbation Atlas

TEA domain family member 1 (SV40 transcriptional enhancer factor). This gene encodes a ubiquitous transcriptional enhancer factor that is a member of the TEA/ATTS domain family. This protein directs the transactivation of a wide variety of genes and, in placental cells, also acts as a transcriptional repressor. Mutations in this gene cause Sveinsson's chorioretinal atrophy. Additional transcript variants have been described but their full-length natures have not been experimentally verified. [provided by RefSeq, May 2010] (NCBI Entrez Gene Database, 7003)

Set type: gene perturbation
Association: gene-gene perturbation associations by differential expression of gene A following perturbation of gene B
Measurement: gene expression by RNA-seq

Increased expression (251):
RSPH10B2, ANXA8, PTPN7, FMOD, SLC23A3, COL22A1, PLA1A, ITGA10, RUFY4, ZBTB42, PPP1R14D, KCNC2, DES, PHOSPHO1, DAO, DNAJC5G, SPDYE11, OC90, CFAP157, SEZ6L, HCRT, OXT, GALNT5, RIIAD1, IL26,
ADCY4, KLHL10, SLX1A, DDX53, NDST4, SSTR1, RAI2, OR2B6, GPAT2, PEAR1, CHRND, UGT1A8, CARD16, SERPINA11, IGFL3, ASGR2, SPINK1, SLC6A2, FGF7, TXNDC8, NANOS3, SPON2, SMCO3, S100A1, BIRC3,
BHLHE40, TDRD6, TMEM71, BNIP5, CPB2, GPR21, PBOV1, GABRA4, ETV7, PDZD9, PTH2, DIRAS3, ARHGAP36, OLIG1, TUBB8, OPRL1, CCDC38, KRABD1, GBP3, UNC93A, CAPN9, ALX4, RHCG, ASB11, OR1C1,
DOK7, TSPAN8, SPATA22, C1QA, OTOS, HBG1, FAM90A11, TEKTL1, HSFX4, C20orf204, PEAK3, ARMH2, H2BC3, ALKAL1, DYNLT4, CLXN, DNAI7, TBX10, NDP, SDR16C5, MAG, DSG1, TFPI, ELAVL4, NDUFS5,
FPR3, CFHR3, TNFRSF13B, FNBP4, TXLNB, LRRD1, CD79A, CATSPERD, TMEM119, PNPLA1, FGFBP1, VCX3A, C9, UTS2, CCR3, PIWIL3, TPTE, DTX2, RPL10, CEMP1, MAGEA2B, KCNF1, HKDC1, MEFV, CLEC4G,
CCDC27, RSPH10B, LYL1, CYP26B1, SLN, WFDC8, GOLGA6B, CCL27, CCL24, NIM1K, NOG, PPP1R14C, RAD51AP2, RETNLB, NOX1, RGCC, P2RX1, KIAA1210, CSF1R, MOBP, ESPNL, GAS2L2, CLEC18B, GJC2, HLA-DQB2,
ART1, UBXN10, CA5A, IP6K3, CHIT1, KCNV1, VSTM1, IGSF6, CXCR6, ITGAX, SYNGR4, DLX6, SLC36A3, PODN, ADAM20, CMTM2, CMTM5, NNMT, PTCRA, APOL6, LRRC74A, ZNF534, CEACAM16, UPB1, POU3F3,
ACSM1, CARD9, RP1, GCSAML, ITGBL1, FBXO39, HOXB3, MEIG1, KIR3DL2, AMIGO3, ABCA10, CEACAM21, SHISA3, ZC2HC1B, NDUFAF8, SHISAL2A, FLACC1, FRMPD2, RAB4A, ZBTB7A, RABAC1, MORN4, TOR1AIP2, LMO4, FGGY,
MRS2, CFL1, LMLN, SLC52A1, GPR12, RASA4B, LAMA5, CPE, CLDN3, RINT1, SUZ12, WNK4, TRAPPC1, SUMO2, PSMB2, PAM, EFHB, COX7B, RNF7, ANKRD54, CYSLTR1, B9D1, USP43, GJC3, CHST14,
VSTM4, FEZ1, CFAP300, STYXL1, PPIA, TES, CHCHD10, MED4, SMPD2, RPS9, FAAH2, UQCRQ, TRIM8, RPS15A, ZC3H18, LRAT, ZNF672, S100A16, RPL10A, DPAGT1, RPL22, FADS1, B2M, HNRNPLL, RFX8,
PRDX4

Decreased expression (122):
KCND3, TEPSIN, YY2, AADACL3, RUMY3, VPREB3, SELENBP1, CLNK, DEFB134, GPRASP3, HAS1, ZMYND12, LRRC32, EDN1, MAMDC4, TPH1, SPX, NIBAN3, FMO3, PLEK2, OVOL3, OR2A14, ISM2, IL4I1, COL20A1,
ABCG5, FOXJ1, DNAJC12, GJC1, CCDC177, RAD9B, SVOP, TEAD1, TIMM44, C11orf16, FCRLB, IGSF10, PLET1, SPEF2, KANK1, DNAI1, PLK3, HPD, AQP3, FAM78A, GLTP, TSPEAR, ZFP62, H2AC8, THNSL1,
KRTDAP, TDRD12, TBC1D31, HPS5, ZNF302, ABHD13, PDIA6, VAMP3, RGPD6, SVEP1, CLN3, MRPS18B, CHL1, KLK5, NALF1, ISCU, DLG2, SALL3, HECW1, SPECC1, SOX12, DRP2, KLC2, TNS1-AS1, PIGW,
ACE, SLC4A1AP, NDUFB3, KCNK6, BMS1, KAT8, OSBP, ABCB4, DTX4, CCDC183, RALGAPA2, ZNF513, SLCO3A1, KIDINS220, TICAM1, AIMP1, BMP2, TNNT1, DUSP15, CPM, LINC02798, FAM86B2, BDH1, SEC23IP, TRIM45,
PRCP, TRNAU1AP, RRM1, C16orf89, BRD2, HSPA12A, CBX2, SACK1E, RFLNB, MAEA, FAM114A2, FXN, ANKRD13A, ATG7, SAMD1, GTPBP10, GPSM1, DLG3, MELTF, DDAH2, AP1G2, RNF170
